Organism: Homo sapiens
Source: CM4AI KOLF21J CRISPRi Gene Perturbation Atlas, Harmonizome

Up-regulated genes (219):
ANGPTL5, EPN3, CLEC5A, OOSP1, OR52N4, PCDHA8, ASB9, HSD17B13, C12orf75, LAMP5, FKBP1C, MAPK11, H3-4, CDCP2, NTRK2, SRSF7, ADAMTSL2, CDC42EP3, PHACTR3, LHX5, SPINT3, EML2, CLEC4D, IL6, ZPBP,
PRSS38, H1-6, PGR, FBXO47, INSL6, SCRT1, PLCD1, PRPH, CD70, ENTREP1, BSX, DCDC2B, OR51M1, H3C3, LY6H, IL16, PROSER3, BCO1, HIVEP3, CLEC4F, MICOS10-NBL1, CTAGE4, YIPF7, PRDM13, ACTN4,
SPI1, VWC2L, TRIM24, MMP19, UPB1, NDST4, CASQ1, GATA3, LOXL4, IL21R, NUP35, RAD51AP2, HMG20A, RLN3, TMEM235, HSPA1L, CLEC4G, SPEM1, RUFY4, LYG2, CFAP61, H2AZ2, ALDH8A1, ISL2, SLC36A2,
DNM1, LRRC74A, LRRC73, GP1BB, PLA2G2A, TBX3, TRIM15, CACNA1S, PENK, C20orf203, EXOSC1, DUSP10, C1QTNF7, PIGX, SUPT20HL1, GJC2, SEZ6L, SPMIP11, PRSS35, FGFBP1, SH3TC2, SYCE3, ANKRD62, GPR37L1, ADAMTSL5,
SMIM31, RSPH4A, PEF1, ZNF132, IL19, UBE2N, MS4A6E, CXCL13, MDP1, HAO2, CBLIF, MRPL53, FAAP100, PDCL2, RSPH10B2, NPSR1, COX6A2, TMEM151A, LRRN4CL, KCNE1, SLC4A9, TMEM256, BCL2A1, GOLGA8O, NABP2,
GBX2, CYSRT1, GRM6, COMP, NINL, NT5DC4, PCDHGB2, CCDC152, TCP11, DLK2, SLC32A1, DUSP29, ADRB1, ZFYVE1, SLC22A24, ASB5, ECHDC3, LDB3, CCL24, CPQ, PLCXD3, NUTM2D, SLC34A1, IFITM10, XCR1,
SHISA9, CLRN2, SHISA8, GPAT2, CCN6, ZNF366, CALHM5, ARL14EPL, ZNF215, IZUMO1, GAD1, AJAP1, DGAT1, MPO, EPHA4, CBX8, SPINK4, FOXJ1, ADRA1D, EFCAB12, GALNT5, RPL31, SGCA, CATSPERZ, ADAT3,
MPP4, COL22A1, CTSF, APOBEC3H, ZFP92, TPCN2, FAIM2, TMEM86A, HKDC1, SLC39A12, ZNF616, WNT9B, COXFA4L3, NAB2, CNTN5, DSG3, PPP1R3G, CCR3, UTS2, PTPN20, CEACAM21, CLDN16, FGF9, OAS2, TCIM,
LY6G6D, CETP, TMEM141, FBP2, MS4A4E, SST, GNG5B, AHSG, NACA2, ACER1, TRPC5OS, ADAM7, NMBR, NT5C1B, MYBPHL, RAD54B, DRAM1, EPB42, TET2

Silenced gene: ZNF385A
